Organism: Homo sapiens
Source: Enrichr library LINCS L1000 Chem Pert Consensus Sigs
Set type: genes differentially expressed after treatment with a drug or compound
Resource: https://maayanlab.cloud/sigcom-lincs/#/Download

Up-regulated or higher (248):
MDFIC, LAMP3, ABCB6, HSPA1A, GSTA4, LGALS3BP, SOD2, CRIP1, TSKU, MINDY1, SYNPO, YIF1A, OLFML3, SLC3A1, ABHD4, ZSCAN31, FADS1, SLC25A1, CLEC3B, KRT8, DNM1L, RBP4, PJA1, COBLL1, ACO2,
TMEM14A, PIEZO2, DDIT4, NEFM, GPX4, AHNAK, TPBG, RHOB, GAMT, GSTM3, ACADVL, HTATIP2, TSC22D3, PRDX2, DNAJB2, RCAN2, IFIT1, CDKN1C, SULT1A1, TP53I3, TIMP3, P3H2, AKR1C1, AKR1C2, ATP1A2,
NUPR1, GPX3, FADS2, KLHDC2, GAS6, WASF1, COLEC12, MFAP5, MXRA8, TTC39A, IFI30, OLFM1, FSTL3, MATN2, IFI6, F13A1, ACKR3, OBSL1, NEFH, MPC1, FTH1, PDZK1, HCFC1R1, POSTN, PTGER3,
IL17RB, FZD2, PPFIBP2, GJA1, MEIS1, ISG15, XAF1, GSTT1, IGFBP5, CFB, ANGPT1, KRT16, TNS1, RNASE1, IGFBP6, PLAAT3, TMT1A, NXN, CAT, RABAC1, AHNAK2, CA2, CRABP2, NREP, BEX4,
CCN3, EFHD1, COXFA4L2, TRIM29, ACAA2, TCEAL4, ZDHHC4, FEZ1, PLAAT4, MFAP2, ACOT13, PLA2G2A, EPS8L2, PIK3C2B, PYCARD, FADS3, AQP1, ARNT2, NNT, FHL1, AOPEP, ZSCAN18, PIR, BAD, CRYAB,
TPD52L1, KRT14, PSG5, SLPI, ADIRF, RHOBTB1, ENPP2, TNNT1, RARRES2, CDKN1B, MAF, MFAP4, NFE2L1, PHYH, ADCY1, HSPB1, EFNA4, IFI35, ASS1, ACSF2, CDA, MLLT11, TRIM22, BST2, ADIPOQ,
SCD, SALL2, FUT9, IMPA2, CYB5A, SPINK1, MMP11, ERBB2, ALDH1L1, EPB41L1, PCOLCE, NSG1, TM7SF2, NQO2, TPP1, LAMP5, ZNF532, TALDO1, KRT17, ADAR, ID3, STAT6, BHMT2, PPP1R3C, ABAT,
S100A14, EEF1A2, CXCL14, SNRNP25, RHOD, HERC6, MN1, CFD, OSBPL1A, MEST, LPCAT1, C3, SELENOP, GPR183, AGT, SERPINH1, SNCG, FGFR3, MSRB2, MGP, BEX1, ADCY9, ELN, MVP, FBLN1,
MAGED2, ANPEP, SAMSN1, DDX60, CBS, CKB, RPS4Y1, ZBED1, PTGIS, LAMB2, ANXA4, FXYD1, CYFIP2, SCRG1, SEZ6L2, HSPB7, GPER1, LY6E, SPR, NPY1R, TST, QPRT, S100A4, RXRA, SIDT2,
EFNA1, SULT1A2, RAB9A, EFEMP1, HSPB8, MT1M, COX7A1, PCP4, TNNC1, RTN2, PPIC, CLIC3, MDK, KRT19, MAOA, TRIM16, SPINT2, GLUL, TBC1D16, AKR1C3, RAB40B, NIPSNAP2, GSTA1

Down-regulated or lower (248):
ACSL3 ACTN1 ADORA2B AGPAT5 AIM2 AK4 AKAP12 AKT3 ALCAM ALDH1A3 ALOX5AP AP1S2 APOD ARC AREG ARHGAP26 ATP11B ATP2B1 BCAT1 BCL10 BDNF BHLHE41 BIK BRD2 CBFB
CCDC47 CCL20 CCN1 CCN2 CCND1 CD200 CD55 CD74 CDC25A CDCP1 CEMIP CEP55 CEP57 CHAC1 CHD1 CHI3L1 CHST11 CLEC2B CLGN COL1A2 CORO1A CSGALNACT1 CST7 CTSW CXCL1
CXCL3 CXCL8 CYBB CYP24A1 DCBLD2 DGKZ DIRAS3 DKK1 DNMBP DRC9 DUSP4 DUSP5 DUSP6 DYRK3 EDEM1 EFHD2 EFNB2 EGR1 EGR2 EGR3 EIF3A ELK3 EMP1 ENC1 ENPP1
EPHA2 ETV4 ETV5 F2R F2RL1 FABP7 FAM3C FAR2 FCGR3B FCMR FCN1 FGF13 FJX1 FN1 FOSB FOSL1 FZD6 GABRP GALNT1 GALNT3 GALNT6 GEM GFPT2 GNA11 GNG11
GTPBP8 GYPC GZMA HBEGF HHEX HMGA1 HMGA2 HOMER1 HPCAL1 IER2 IER3 IER5 IFI16 IGF2BP3 IKBKE IL11 IL13RA2 IL20RA IL2RG ITGB5 JAG1 JUN KCNN4 KCTD5 KIF14
KRAS KRR1 LAMC1 LAPTM5 LCK LCP2 LIF LMO4 LPXN MAFF MAP2K3 MAP4K4 MCTP1 MEF2C MICAL2 MLPH MMP9 MYB NECTIN3 NFE2L3 NFIB NKG7 NOC3L NOP16 NPAS2
NRIP3 NRN1 NRP1 NT5E ODC1 OLFM4 PADI2 PAEP PCDH9 PCSK1 PDE4B PDE4D PDLIM3 PDP1 PEG10 PER2 PHLDA1 PHLDA2 PI3 PITPNC1 PKIA PLAT PLAUR PLBD1 PNP
POPDC3 PRG2 PROM1 PTDSS1 PTPN12 PTPN22 PTPRCAP PTPRE PTX3 QPCT RAC2 RARRES1 RGS17 RGS2 RGS4 RRM2 RRP12 RRP15 RRS1 RXYLT1 S100A7 SAT1 SATB2 SERPINE2 SH2B3
SH3BP5 SHB SLC12A2 SLC20A1 SLC25A13 SLC25A32 SLC35F2 SLC35G2 SLC43A3 SLC5A6 SMURF2 SNAPC1 SOX9 SPRY1 SPRY2 SPRY4 SRGN SRPX STC1 STEAP1 STX1A SYNJ2 TBC1D8 TEX10 TFAP2C
TFPI2 TGFA TLR4 TM4SF1 TM9SF3 TMC5 TMEM158 TMX4 TNFAIP3 TNFRSF12A TOP1 TRIB1 TRIB2 TSC22D2 TSPAN5 TUBB6 UBE2S VIM WWTR1 YES1 YRDC ZBTB38 ZC2HC1A

Set: U-0126
